Set: CPC006 HT115 6H-troglitazone-10.0
Species: Homo sapiens
Database: Enrichr library LINCS L1000 Chem Pert
Set type: genes differentially expressed after treatment with a drug or compound
Resource: https://clue.io/

Up-regulated or higher (93):
ZP2, ETF1, P2RY13, CPNE6, ZNHIT1, APOC4, SSTR3, TMEM74B, GRTP1, CIAPIN1, PPP1R14B, SYNRG, RPA1, ZNF84, PLXNA1, RFX1, ASGR2, CAV1, RASA1, RPL18, DHRS9, CLN8, ITGA6, CRB1, POLR1HASP,
SIKE1, HDC, BMP7, HEATR1, RNASEH2A, ITCH, DDX19A, TMEM258, DERA, DPT, EDA2R, WSB2, ITGA2, CIB2, NPAT, RFPL2, NRXN2, EIF2B3, RGS5, TMEM267, DPY19L2P2, AASS, KRIT1, ANGPT2, CFTR,
PKLR, ZNRF4, COL6A1, TAF1D, PPAT, CRLF3, MOG, APOF, IFNA2, DUSP7, SQOR, SOX11, IER3, IL17RB, EIF1AX, DUSP3, ZPBP, NQO2, OPLAH, REEP4, PARM1, FUBP1, ZRSR2, WNT7A, SLC3A2,
P2RY2, CDK10, CIRSR, DGCR6L, MBNL1, ARHGAP26, AHCYL2, MEAK7, NFIB, IL6ST, HRH3, NPEPL1, VIPAS39, KNOP1, ZNF839, RREB1, NPAS1, BRCA2

Down-regulated or lower (79):
PIK3C2B, ZNF83, FBLN2, ADGRE5, DHRS2, GABRR2, CD80, EHD1, DVL3, CTSD, RB1, DCPS, ZWILCH, FAM184A, HAVCR1, ITGA7, CD47, EXOC7, ZSCAN5A, RASGRP2, NPY4R, ALG8, ZSCAN18, ATP6V0A1, ZXDC,
DFFB, CNOT6, CBX7, CDKN1A, CLOCK, BTF3P11, ZNF821, C11orf68, DTNA, MLN, ZSWIM1, ART3, CRIPT, CYP4A11, HHEX, KIF18B, ANK1, ABCF2, ATF4, CALM1, EAF2, SLC25A13, TCEA2, ZNF862, ERLIN1,
ZXDB, GPC4, FGF2, IGHM, TGFB2, ZWINT, OXA1L, MAMLD1, GATA1, CEP350, CCDC33, SGCB, CTNND1, ASF1B, AURKA, STEAP1B, AQP9, BEX4, AMPD3, CCDC40, KLHL9, NR4A2, AHNAK, SMAD3, KAT8,
ZSCAN2, APAF1, ATXN10, NRIP1
